Organism: Rattus norvegicus
Source: Enrichr library TG GATES 2020
Set type: genes differentially expressed in rat or human cells and tissues after a compound
Resource: https://toxico.nibiohn.go.jp/english/

Genes (879):
Nectin2, LOC501038, Pcsk6, Dnaja3, Fxyd1, Gabarapl1, Slc20a1, Napsa, Tmem164, Coq10a, Aldh1a1, Cpt1a, Smc2, Eeig2, Cavin3, Pln, Smc4, Gtpbp4, Meis1, Top2a, Cystm1, GM14744, Ttk, Slc35a1, Pals1,
Cd276, Btg3, Lims2, Dao, Cd200r1l, Gpld1, Igll2, Ints2, Igf2bp3, Pla2g2a, Mybl1, Prkcb, Abhd14b, Rpp21, Laptm5, Fhl2, Slc66a3, Pmm1, Mgmt, Slc16a10, Abca8, Ctla2a, Traf4, Slc35f6, Apol7a,
Cd53, Arhgap26, Ccnd1, Esco2, Bcar3, Tyms, Polr3g, Atg10, Akr1b15, Nupr1, Cdc20, Kifc1, Hsd11b2, Gsta3, Ccl21, Cry1, Pdk2, Eif4e3, Lpl, Ptprd, Ddx21, Acox3, Chka, Mup4l1, Cd24,
Akr7a3, Efna5, Cd300c2, Mrps18b, Actn1, H1f10, Aif1, Elovl5, Id1, Kmo, Epha2, Inmt, Nox4, Art2b, Alox5ap, Anxa7, Slco1a1, Tpd52, Gucy1b2, Dpyd, Gask1b, Fgl2, Neu2, Hyal3, Cdca7,
LOC100911030, Tceal9, Ubxn8, Vegfb, Ugt2b7, Jade1, Cdh13, Eml4, Anxa2, Trim59, Ces1d, Dmgdh, Cmya5, Jam2, Mpeg1, Rcbtb2, Styxl1, BCL2A1A, Papss2, Cpox, Cpne2, Rig1, Asph, Sparcl1, Gpc3,
Usp1, Aldh3a1, Dio1, INF2Q, Xk, Zng1a, Krt19, Lyst, Nop56, Hmmr, Crip2, Clec4a2, Iqgap2, Cpq, Dab1, Frmd8, Sri, Ackr3, Ect2, Pink1, Sulf2, LOC102546992, Vegfa, Iqgap3, Zfp266,
Ddit4, Inhbc, Duoxa1, Spink1, Mif, Tlr1, Tagln, Klhl24, Cotl1, Ccdc34, Stard4, Slc25a13, C1h19orf33, Irf1, Ccna2, Lgals3bp, Cnksr3, Tacc3, Enpp1, Ghrl, Gpat4, Pira2, Eps8l2, Skap2, Aqp1,
Cenpk, Bcat2, B4galt5, Apoa4, Strn, Lap3, Kcnk4, Tox3, Atp5if1, Ncald, Socs2, Acad9, Paqr9, Klf3, Fat1, DYNLT1A, Pgrmc2, Plek, Siral2, Dpm1, Fads1, Prickle2, Tob1, Hnrnpu, Atp8b4,
Smoc1, Rdh5, Dbndd2, Lgals3, Nhej1, Grm8, Cybb, Tyrobp, Tmem135, Cxcr4, Pald1, Tvp23b, Irf9, C10h5orf15, Aurka, Il33, Ivd, Olfml2b, C1h11orf24, Kifc2, Sel1l, Abcc8, Bex3, Sds, Cenpm,
Pdcd4, Elp6, Gria3, Ctdspl, Nr3c1, Rcan2, Nat8, Nfam1, Apbb1ip, Ube2c, Klf4, Tm7sf2, Txlna, Rab32, Kif11, Srxn1, Cd14, Pex5, Mims2, Synpo, Arhgap9, Lhpp, S1pr1, Slc46a1, PRSS43,
Cdr2, Pdcl3, Mro, Dcakd, LOC102546572, Rnf169, Nipal2, Chsy1, Catsperz, Fabp2, Wars1, Ube2t, Pf4, Ccdc117, Sc5d, Immp2l, Adipor2, Lama5, Rnf19a, Dcxr, Dus1l, Mmp19, Nrg1, Lrp3, Gjd3,
Il1rap, Itgal, Bub1b, Akr1c19, Apba2, Cdkn3, Selenom, S100g, Tmem43, Zfp189, Nxt2, Vim, RT1-CE1, Tm6sf1, Cyrib, Poteml2, Mmp23, Abhd10, Ppm1l, RT1-Da, Mcpt1, Spsb4, Sbf2, Slc8a1, Pctp,
Lamc2, Rbm5, Scyl3, Ctdsp2, Slc46a3, Rab13, Tspan33, Vgll4, Cib2, Rbp7, Acsl1, Paqr8, Kiaa1191, Dpp4, Capg, Cyp2f4, Mkrn1, Pdcd2l, Papss1, Plscr1, Ly6i, Slc19a2, Cyp1a1, ZFP750, Inhbe,
Elk4, Cdo1, Gphn, Stxbp1, Cemip, Casp1, Pnisr, Glrx3, Sfxn5, Pycard, Slc39a6, Rbl1, Il1r1, Fam110a, Pak1ip1, Crip1, Slc3a2, Rhoc, Cdca5l1, Oaf, Pla2g4a, Myh10, Atosa, Gpnmb, Slc25a24,
Cd48, Slc5a6, Clcn5, Antxr2, Mmd, Cpa3, Gng2, Cav2, Otub2, Ugt2b34l1, Limk2, Spata13, Osbpl11, Abcc4, Spsb1, Kif20a, Vxn, Pip4p2, Hacl1, Rtn4, Ccne2, Evi2a, Pabpc1l2a, Cxcl12, Ndrg2,
Tek, Haus4, Maco1, Hao2, Spdl1, Znrf1, Mdm2, Tspo, Serpinb1a, Myo1d, Ptprb, Ackr4, Stx2, Sgcb, Adgrf5, Dut, Myo5a, Mak16, Rnd2, Fer1l5, Ifitm1, Klf12, Tmbim7, Onecut1, Dnajc5,
Atxn1l, Cdkn1a, Gnai2, Frat2, Nfe2l2, Ccnb1, S100a10, Ptgis, METTL7A1, Abcg8, Cisd2, Cyp2t1, Zscan5b, Asah1, Eef1e1, Tbcel, Gbp2, LOC102550606, Tc2n, Macrod1, Oplah, LOC102548267, Apon, Slc25a21, Rgs5,
Slco2a1, S100a6, Arhgdib, Cela1, Psmb9, Dhtkd1, Lbhd2, Fcgr3a, LOC100912151, Prss32, Unc93b1, Id4, Rbl2, Bub1, Fyn, Acss2, Bmf, Glipr1, Plaur, Sdc2, Nusap1, Nudt5, Cgref1, Slc15a3, Cyp3a9,
Mad2l1, Ccng1, Atp6v1d, Mgarp, Dapk3, Shcbp1, Zdhhc2, Phf19, Fbxl17l1, Clic1, Atf5, Pak1, Tmem120a, Adhfe1, Them7, Dlgap5, Gpx2, Ugt2b, H6pd, Sh3bgrl3, LOC290071, Ankrd46, Dock10, Ndc1, Enpp5,
Anxa1, Hopx, Mfge8, Bambi, Deptor, Tubb5, Ctps1, Map4k4, Tubgcp2, Pias3, Ptpro, Ly75, Sesn3, Serpinh1, Fxyd6, Btg2, Tmed3, St8sia3, Sult1c2a, Hdgfl3, Mapk9, Tp53bp2, Iqgap1, Ankh, Chchd7,
Ormdl3, Ifi30, Wwox, Tubb6, Sack1h, Elk3, Fxyd5, Cyp2j3, Adam6, Rps6ka3, Dctpp1, Nrcam, Flvcr2, Hapln3, Rbm39, Vps41, Tspan8, Ccdc68, Msra, Sat2, Slc60a2a, Glyat, Rnase1l2, Slc17a3, RT1-S3,
Mybl2, Syne2, Aldh1l2, Pla1a, Slc22a8, Sfrp1, Lgals1, Nfil3, Neurl3, Hebp2, Smim14, Rassf10, Ica1, Plekhb1, Ccnb2, Ggct, Lrrc28, Rhob, Hey1, Filip1l, Gck, Upb1, Irx1, Lyz2, Nek6,
N4bp2, KIS2, LOC100911946, Gdf11, Id2, Fabp4, Gmnn, Tef, Sncg, Slc22a17, Pigc, Syngr1, Ano7, Csrp2, Cdkn1c, Aplnr, Scfd2, Spc24, Tnfrsf9, Hycc2, Pilra, Tmem106b, Ddah1, Slain2, Slc66a2,
Enc1, Abcc3, Cnn2, Akap8l, Gnai3, Npdc1, Bbs2, Glyatl2, Tagln2, Casp4, Gucd1, Pcolce, S100a11, Phlda2, Aldh1b1, Gstp1, Axin2, Coro1a, Sema3c, Rin2, Gpr108, Foxh1, Ikbkb, Stac3, Mmp14,
Cenpn, Ccr1, Bysl, Iyd, Phlda3, Ska1, Gnmt, Insig2, Abhd2, Mki67, Cdca2, GM4961, Cyp4f4, LOC102555400, Dram1, Pglyrp1, Abcc6, Cd300a, Phkb, Nr5a2, Pvr, Ciita, Arhgap11a, Pik3c3, Plxnb1,
Slc25a48, Hace1, Ppl, Ifitm2, Pdzrn3, Htatip2, Sgca, Fhit, Ubr2, Tubb4b, Kif20b, Bcl2l1, Pclaf, Cyb5r3, Thyn1, Tusc3, Mmp12, Tk1, Kitlg, Dpp7, Tbc1d1, Arhgap42, Nde1, Nfia, Rt1-ec2,
Mmp2, Ddias, Micall2, Pcmtd2, Plpp3, Snx10, Bcl6b, Nuf2, Magee1, Plk2, Slc22a23, Zfp367, Lox, Rcn1, Sugct, Oas1a, Ccdc28a, Aldh1a7, Smad7, Mx1, Map1lc3a, Gde1, Rpa2, Bex2, Mideas,
Cdca3, Plin3, Cdk1, Large1, St6gal1, Kcnj8, Prc1, Thbd, RT1-CE5, Pdk1, Comtd1, Btbd10, Pttg1, Tmem184c, Jam3, St3gal6, Lhfpl2, Dcn, Spp1, Bbs9, Epha3, Cabp1, Jpt1, Ednrb, Rbck1,
RT1-Db1, Tcf19, LOC100909928, Adam8, Slamf9, Birc5, Sowahc, Rac2, Abcb1a, Tmed5, Plcb1, Sult1b1, Mt2, Asrgl1, Hspa14, Mlec, Adgrv1, Sting1, Timp1, Ppp1r3b, Ankrd27, Gstm3, Gadl1, Ephb6, Dusp2,
Nfib, Klf6, Slc44a4, Slco1a6, Slc6a9, Asf1b, Nim1k, Cadm1, Mcm3, Cadps2, Plaat3, Vps36, Bche, Slbp, Tmem163, Extl1, Plaat1, Evl, Raph1, Gstm7, Me3, Pbk, Acot9, Pcdh20, Gdf15,
Atp2c1, Pkia, LOC102546432, Svop, Ca2, Smim3, Gclc, Ccdc77, Galnt1, Efemp2, Cryab, Obp3, Mgat4b, Ephx1, Anxa5, Aen, Il12b, Adra1b, Slc49a4, Gcdh, Tmem106a, Bbc3, Zfp688, Man2b1, Cblc,
Tff3, Fxyd2, Cebpz, Pik3c2g, Tnfsf13, Slc16a7, Mphosph6, Lig4, Cyba, Cks2, Lin7a, Parp9, Cep76, Fchsd2, Myorg, LOC120102855, Igfbp2, Rhbdf1, Myo7b, Slc43a1, Lcp1, Sft2d2, Spin2b, Cd5l, Apol9a,
Abcg1, Ptprc, Serpina7, Nmd3, Ajuba, Nedd9, Rgs2, Ireb2, Nudcd2, Clybl, Ezr, Mx2, Lgals2, Slc16a6, Gtse1, Ifnar2, Spc25, Hnf4a, Arl11, Zfc3h1, Itga6, Lst1, Rpl19, Pdk4, Aqp7,
Slco2b1, Ptpn21, Aurkb, Prodh1, Timp2, Cyp4f5, Naaa, Zfp704, Mpzl2, Wdtc1, Atp13a5, Tbxas1, Tpm3, Nme1, Kat2b, Prnp, Ripk3, Cd74, Cenpw, Znrf2, Tnfrsf11b, Sltm, Pou6f1, Aqp11, Knstrn,
Casp12, Thrb, Tmem140, Fzd4, Polg2, Kif22, Acacb, Unc119b, Ammecr1l, Fam43a, Ifrd1, Adamts1, Nxn, Loxl2, Plcd4, Racgap1, Il2rg, App, Mfsd6, MUP8, Tec, Ppic, Rnf39, Pm20d2, Stil,
Ltbp1, R3hdm2, Ptprs, LOC100911806

Gene list: 28d DEN
